Organism: Rattus norvegicus
Source: Enrichr library DrugMatrix
Set type: genes differentially expressed in rat or human cells and tissues after a compound
Resource: https://ntp.niehs.nih.gov/drugmatrix/

Up-regulated or higher (295):
Acat1 Acly Acss2 Acta1 Acta2 Actn2 Add3 Adora3 Adsl Akap17a Alas1 Alkbh3 Amfr Ankrd13c Aoc3 Ap2m1 Apoe Araf Armc10 As3mt Asb8 Asic3 Atf3 Atp1b1 Atp5f1a
Atp5mf Atp5po Bach1 Bag1 Bag3 Banf1 Btbd2 Btg2 C7h8orf82 Capn15 Cav3 Ccdc80 Ccng1 Cd276 Cdh13 Cdk19 Cfl1 Chchd3 Chd7 Chst10 Cic Cidea Cisd3 Clic5 Clpp
Clta Col6a1 Col6a3 Commd9 Cope Cops4 Cops6 Copz1 Coq5 Cox17 Cox6a2 Cox8b Cpt1b Cr1l Cryab Cuta Cxxc5 Dapk1 Dcph1 Ddx24 Depp1 Dgat2 Diaph1 Dnajc15 Dnpep
Dram2 Dusp11 Dyrk2 Eef1b2 Eef2 Ehd2 Eif3h Eif4a1 Eif4ebp1 Eln Enc1 Etfb Faap24 Fabp4 Fahd2a Fam162a Fam98a Fblim1 Fbxw5 Fcgrt Fgf9 Flna Fmc1 Fmnl3 Galnt2
Gbe1 Gda Ghdc Glod5 Glul Gpihbp1 Gpx3 Gsta2 Gstp1 Hccs Hddc3 HIAT1 Hip1 Hmga2 Hmgn1 Hnrnpm Hrg Htra3 Hypk Ibsp Icam2 Igfbp5 Inhbe Ip6k1 Irf2bpl
Isyna1 Itgb1bp2 Itpa Kars1 Kcna2 Kcnt1 Klf9 Kmt2b Kmt5c Lama4 Lamb1 Lamp1 Laptm4b Ldb3 Ldhb Lgals1 Lgals3 Lmcd1 LOC100125365 Loxl2 Lrp1 Lrpprc Lsp1 Luc7l2 Mag
Med1 Med25 Mfge8 Mfn1 Mgp Mif Mmp14 Mmp2 Mpp1 Mrpl27 Mrpl30 Mrpl42 Mrps35 Mtarc2 Mxd4 Mybpc3 Myh11 Naxe Ncoa1 Ndufa3 Ndufb8 Ndufs2 Ndufs6 Ndufv2 Nfib
Nlgn2 Nme2 Nomo1 Nop53 Npc2 Nptxr Nrep Ntmt1 Obscn Os9 Pabir1 Pacc1 Park7 Pccb Pcolce Pde4dip Pdlim1 Pdlim3 Pecr Pitpnb Pklr Pkp2 Plbd2 Plcg1 Plec
Plin3 Plpp7 Pmpca Pnpla2 Ppp1r14a Prph Psenen Psmb4 Psmc2 Psmc4 Psmd4 Ptgis Ptp4a3 Ptpa Pts Pxmp2 Qki Ran Rbbp7 Rbis Rbm10 Rcn3 Rfc1 RGD1561181 RGD1564906
Rnaset2 Rnpep Rpl29 Rpl32 Rpl35a Rpl39 Rps10 Rps11 Rps15 Rps17 Rps19 Rps3a Rps5 Rps6 Rps7-ps20 Rps8 Rpsa RT1-DMb S100a4 Samm50 Sars1 Scn4a Scn7a Selenom Serbp1
Sert1 Sgta Sh3bgr Smad5 Snw1 Son Sparc Spop Stn1 Stx4 Tacr1 Tagln Tagln2 Tarbp2 Tbca Tcf4 Tgm2 Tgoln2 Tln1 Tmcc2 Tmed9 Tob2 Tpm1 Tpm2 Tppp3
Trak1 Trim72 Tsc22d4 Tspan9 Ttc19 Ttc7b Tyrobp Uqcc2 Uqcrh Urod Vdac2 Vim Vps25 Vps51 Vwf Wbp1l Xirp1 Ybx3 Ywhae Zfand6

Down-regulated or lower (304):
Acaa2 Acadm Acadvl Ackr3 Acox1 Acsl1 Adamtsl4 Afg3l2 Agl Auh Akr1b1 Amhr2 Anp32e Anxa5 Arf4 Arid2 Atad1 Atp5f1c Atp5f1d Atp5mc1 Atp5mc2 Atp5mc3 Atp5pb Azi2 Bcas2
Bckdhb Bmal1 Bola3 Bri3 Bsg Btbd1 Bzw1 Bzw2 C17h6orf62-ps1 C1h19orf12 C1qbp Calm2 Calm3 Canx Card19 Casq1 Casq2 Cav1 Cavin1 Cavin3 Ccdc47 Ccni Cd1d1 Cd36 Cd48
Cd63 Cdc42 Ciapin1 Cisd1 Ckm Clic4 Clu Coa5 Col4a5 Copa Cops9 Cox10 Cox15 Cox5a Cox7a2l Cpd Cpeb4 Cs Cstb Ctbp1 Cul3 Cycs Dcn Degs1 Dek
Dennd5a Dlat Dmac1 Dnaaf9 Dnaja2 Dock9 Dsp Dstn Dync1i2 Dynll1 Echs1 Eci3 Efr3a Egln1 Egln3 Fam174a Fbxw11 Fech Fermt2 Fhl1 Fhl2 Fkbp1a Fth1 Fxr2 Fyttd1
G0s2 Gadd45a Gdi2 Gfm1 Gja1 Gnb1 Golga4 Golga7 Got2 Gpc1 Gypc H1f0 Hacd1 Hadh Hadhb Hdip1 Hfe Hibadh Higd2a Hipk1 Hmgn3 Hnrnpa1 Hnrnpk Hopx Hprt1
Hsbp1 Hspa5 Hspb6 Hspb7 Hspb8 Hspe1 Id3 Idh3g Immt Inpp5a Ivns1abp Kansl2 Kat2b Kgd4 Kiaa1191 Lamp2 Lamtor1 Lamtor3 Ldha Ldhal1 Lix1l Lmod2 LOC120101643 LOC685548 LOC690109
Ltbp4 Macrod1 Maf1 Map2k1 Marchf6 Mat2b Mccc1 Mcee Micos10 Mims1 Mlip Mpc1 Mrfap1 Mrpl11 Mrpl17 Mtch2 Mtm1 Mtus1 Myadm Nap1l4 Ndrg4 Ndufa10l1 Ndufa5 Ndufaf8 Ndufb10
Ndufb11 Ndufb7 Nedd4 Nek7 Nexn Nnt Npm1 Nudt21 P4hb Pacsin2 Pcbp1 Pcsk6 Pdk1 Pdk2 Penk Pfkm Pgam1 Pgk1 Phb2 Pla2g5 Plekhb2 Pln Pnrc1 Pnrc2 Pole4
Popdc1 Popdc2 Ppa1 Ppfibp1 Ppif Ppm1a Ppm1b Ppp1cb Ppp1cc Ppp1r14c Ppp2ca Ppp2r1b Prdx1 Prps1 Psma1 Psmd2 Ptgr2 Rab11a Rab11b Ranbp9 Rangrf Rcan2 Rela Retreg1 RGD1565889
Rheb Rhoa Rhot1 Rmnd5a Rnf10 Rnf130 Rnf5 Rpl10 Rrad Rraga RT1-Da Rtl8a Sccpdh Scoc Scp2 Sdcbp Sdhb Sdhd Selenof Selenop Serf2 Slain2 Slc16a1 Slc25a20 Slc25a3
Slc2a4 Slc35f5 Slc38a2 Smim7 Snx3 Sod2 Sorbs1 Sorbs2 Sox18 Spag9 Sptbn1 Srsf11 Srsf5 Stx6 Sub1 Suclg1 Sypl1 Tfrc Timm17a Timm21 Timm23 Tjp1 Tmed2 Tmed7 Tmem126a
Tmem14c Tmem65 Tmem80 Tmpo Tnni3k Tpm4 Tpt1 Trpc4ap Tsc22d1 Tspan12 Tspan3 Tuba1b Txn1 Txnip Uba3 Ube2b Ube2z Ubqln1 Ucp2 Uqcrc2 Use1 Uso1 Usp28 Vegfa Vps29
Washc3 Wls Ythdf3 Zfp36l1

Gene set: Flunarizine-126 mg/kg in CMC-Rat-Heart-3d
